Silenced gene: SH3YL1
Species: Homo sapiens
Database: CM4AI KOLF21J CRISPRi Gene Perturbation Atlas, Harmonizome

Up-regulated genes (253):
A1CF, ABCC11, ABHD1, ABTB1, ADAM33, ADGB, ALDOB, ALLC, ALOX15B, ANGPTL8, ANKRD53, ANXA10, APOL3, ATP2B3, BBC3, BCL2L15, BEST3, BHLHA9, BIRC3, BORCS6, C11orf96, C18orf54, C1orf162, C1QTNF7, C20orf204,
C22orf42, C8orf74, CALHM1, CBFA2T3, CBY2, CCDC120, CCDC170, CCDC87, CCL27, CD177, CD19, CD22, CD300LF, CFAP107, CFAP141, CFAP47, CFAP53, CFAP99, CHRNA2, CIMAP1D, COA5, COL4A1, COMMD5, COPRS, CPED1,
CPLANE2, CPN1, CPO, CRELD2, CRHBP, CST11, CST4, CSTA, CSTL1, CTXN2, CYP26B1, CYP3A7, CYRIA, DAP, DDX50, DLK1, DMAC2, DNAJC19, DRD2, DYDC1, EBF1, EMP2, EXD3, EXOC1L, FAM216B,
FAM9B, FBXO40, FER1L6, FMO1, FMR1NB, FOSL2, FPR3, FRG2C, FUT3, GALNT4, GALR3, GAS2L2, GATA6, GCM1, GFPT2, GLOD5, GLYATL1B, GOLGA6A, GRIN2C, GSTA1, GSTT2, GSTT2B, H2BC14, H2BW2, HBG2,
HEATR5B, HEBP2, HEPACAM2, HES2, HORMAD1, HTR1F, HTR3E, IER5L, IL4I1, INSM1, IRF2BPL, IRF5, IRS2, ISL1, ITGAM, ITPKA, IZUMO3, JCHAIN, KCNA2, KCNH4, KCNU1, KIF19, KIF2B, KIR2DL3, KLK13,
KYNU, LAMP5, LGSN, LMOD3, LOC124906010, LONRF2, LRRC43, LRRD1, LTB, LY6H, MAGED4, MAPK8IP2, MARCOL, MEIOSIN, MMP20, MTA1, MTERF4, MYF5, MYL11, NCAM1, NGB, NHLRC4, NKPD1, NOD2, NOG,
NPAS4, NRN1, NTRK1, OOSP1, OPRM1, OPTC, OR2AT4, OR2L2, OR2T8, OTOP3, OTOS, P2RY8, PCDHB11, PEX1, PGLYRP2, PGP, PHLDB1, PKM, PLA2G4D, PLCH2, PLEK2, PLEKHB2, PLSCR3, PMP2, PNPLA1,
POM121C, PPP1R14C, PRB3, PROB1, PROKR1, PROX2, PRPS1, PRR22, PRRT1B, PRRT4, PSCA, PSMG1, PTP4A1, R3HDM1, RAB39B, RAI14, RHOBTB1, RHOJ, RIN1, RSPH4A, RUNDC3B, RUNX3, S1PR5, SCGN, SELPLG,
SFTA2, SGPP1, SH2D7, SHCBP1L, SLC22A10, SLC36A2, SLC40A1, SLC6A3, SMAD6, SMIM41, SP100, SPATA24, SPDYE9, SPINK13, SPINK14, SQOR, SSTR5, STK31, STRA8, SUMO1, SYPL1, TBX21, TBX3, TCEAL5, TEX30,
TGFBR3, TMEM191B, TMEM229A, TMEM31, TMEM53, TMEM61, TMOD2, TMPRSS11A, TMPRSS12, TRAF3IP3, TREH, TREM1, TRPC5OS, TRPV2, TSPYL6, UCP1, ULBP3, VGLL2, VIT, VMO1, VWA7, WDR73, YTHDC2, ZAR1L, ZGLP1,
ZMAT4, ZNF703, ZSWIM5
